BRD-K85606544_neratinib_PC3_24_h_1.11_um
Homo sapiens, Harmonizome dataset LINCS L1000 CMAP Signatures of Differentially Expressed Genes for Small Molecules

Set type: small molecule perturbation
Association: gene-small molecule associations by differential expression of gene following small molecule perturbation
Measurement: gene expression by L1000 assay

Increased expression (50):
- PCK2 (phosphoenolpyruvate carboxykinase 2, mitochondrial)
- CRYAB (crystallin alpha B)
- DDX3Y (DEAD-box helicase 3 Y-linked)
- KDM5D (lysine demethylase 5D)
- 1060P11.3
- TOX3 (TOX high mobility group box family member 3)
- AARS1 (alanyl-tRNA synthetase 1)
- ACTC1 (actin alpha cardiac muscle 1)
- CCPG1 (cell cycle progression 1)
- GARS1 (glycyl-tRNA synthetase 1)
- PCSK1 (proprotein convertase subtilisin/kexin type 1)
- CREB3L2 (cAMP responsive element binding protein 3 like 2)
- TSC22D3 (TSC22 domain family member 3)
- CXCL11 (C-X-C motif chemokine ligand 11)
- TNNT1 (troponin T1, slow skeletal type)
- LXN (latexin)
- PMAIP1 (phorbol-12-myristate-13-acetate-induced protein 1)
- KLK5 (kallikrein related peptidase 5)
- DDIT4 (DNA damage inducible transcript 4)
- MTHFD2 (methylenetetrahydrofolate dehydrogenase (NADP+ dependent) 2, methenyltetrahydrofolate cyclohydrolase)
- DOK5 (docking protein 5)
- CPE (carboxypeptidase E)
- FERMT2 (FERM domain containing kindlin 2)
- IDO1 (indoleamine 2,3-dioxygenase 1)
- MDFIC (MyoD family inhibitor domain containing)
- ADGRG6 (adhesion G protein-coupled receptor G6)
- CHAC1 (ChaC glutathione specific gamma-glutamylcyclotransferase 1)
- ATF4 (activating transcription factor 4)
- WARS1 (tryptophanyl-tRNA synthetase 1)
- ASNS (asparagine synthetase (glutamine-hydrolyzing))
- WWC3 (WWC family member 3)
- NR3C1 (nuclear receptor subfamily 3 group C member 1)
- SST (somatostatin)
- CARS1 (cysteinyl-tRNA synthetase 1)
- MAST4 (microtubule associated serine/threonine kinase family member 4)
- SARS1 (seryl-tRNA synthetase 1)
- FRZB (frizzled related protein)
- RAB31 (RAB31, member RAS oncogene family)
- EIF1AY (eukaryotic translation initiation factor 1A Y-linked)
- SIK1 (salt inducible kinase 1)
- NUPR1 (nuclear protein 1, transcriptional regulator)
- PSAT1 (phosphoserine aminotransferase 1)
- VEGFA (vascular endothelial growth factor A)
- CBS (cystathionine beta-synthase)
- EIF4EBP1 (eukaryotic translation initiation factor 4E binding protein 1)
- PHGDH (phosphoglycerate dehydrogenase)
- NIBAN1 (niban apoptosis regulator 1)
- SHMT2 (serine hydroxymethyltransferase 2)
- APBB2 (amyloid beta precursor protein binding family B member 2)
- PBX3 (PBX homeobox 3)

Decreased expression (38):
- CSRP2 (cysteine and glycine rich protein 2)
- SLC26A2 (solute carrier family 26 member 2)
- MLLT11 (MLLT11 transcription factor 7 cofactor)
- TFRC (transferrin receptor)
- PALLD (palladin, cytoskeletal associated protein)
- LUM (lumican)
- CXCL1 (C-X-C motif chemokine ligand 1)
- PLCB4 (phospholipase C beta 4)
- KRT14 (keratin 14)
- ALDH3A1 (aldehyde dehydrogenase 3 family member A1)
- CCL20 (C-C motif chemokine ligand 20)
- PAICS (phosphoribosylaminoimidazole carboxylase and phosphoribosylaminoimidazolesuccinocarboxamide synthase)
- WFDC2 (WAP four-disulfide core domain 2)
- KRT6B (keratin 6B)
- MYB (MYB proto-oncogene, transcription factor)
- ADRB2 (adrenoceptor beta 2)
- IER3 (immediate early response 3)
- NPR3 (natriuretic peptide receptor 3)
- CXCL8 (C-X-C motif chemokine ligand 8)
- IGFBP2 (insulin like growth factor binding protein 2)
- OLFM4 (olfactomedin 4)
- KRT5 (keratin 5)
- GLIPR1 (GLI pathogenesis related 1)
- SMC1A (structural maintenance of chromosomes 1A)
- TRH (thyrotropin releasing hormone)
- RBPMS (RNA binding protein, mRNA processing factor)
- SDC2 (syndecan 2)
- IL27RA (interleukin 27 receptor subunit alpha)
- SLC39A8 (solute carrier family 39 member 8)
- SLC47A1 (solute carrier family 47 member 1)
- THBS1 (thrombospondin 1)
- GOLGA8A (golgin A8 family member A)
- OPN3 (opsin 3)
- SPP1 (secreted phosphoprotein 1)
- TBX3 (T-box transcription factor 3)
- CTSC (cathepsin C)
- INSIG1 (insulin induced gene 1)
- SERPINA1 (serpin family A member 1)
